Organism: Mus musculus
Source: Enrichr library RNAseq Automatic GEO Signatures Mouse
Set type: genes differentially expressed between conditions of a GEO RNA-seq study

Up-regulated or higher (250):
1700003E16Rik, Abcc2, Abhd16b, Abhd18, Acaa2, Aco2, Acsm3, Acsm5, Acy3, Adhfe1, Adra1d, Agbl3, Agmo, Ahcyl1, Aipl1, Akap5, Akr1e1, Aldh4a1, Aldh5a1, Aldh6a1, Alkbh7, Amd-ps3, Amer1, Amy1, Ankrd33b,
Aqp7, Areg, Arhgef9, Arl13a, Arl4a, Art3, Atpsckmt, B930094E09Rik, Bbof1, BC021767, BC067074, Blcap, Bpgm, Btbd3, C8g, Ca14, Caln1, Camsap3, Cbr1, Ccdc7b, Cdh2, Cdo1, Ceacam12, Cecr2, Cerkl,
Ces1d, Ces1f, Ces1g, Cfap119, Cfap54, Cidea, Cisd3, Clic5, Clpx, Cmbl, Cnmd, Col28a1, Coq6, Coq8a, Cox6c, Cox8b, Cxcl11, Cyp2j6, D130007C19Rik, Decr2, Des, Dhrs13, Dlk1, Dpyd, Ebf2,
Eci1, Eci3, Entpd4, Entpd4b, Entpd5, Hlf, Epb41l1, Erbb4, Etfa, Etfb, Fahd2a, Fam161b, Fbn2, Fbxl9, Fbxo21, Fbxo31, Fktn, Frat1, Frat2, Frs3, Fzd6, Gal3st2b, Gfra3, Gm10762, Gm13238,
Gm13241, Gm13255, Gm14444, Gm14917, Gm16016, Gm16061, Gm16505, Gm18190, Gm18290, Gm19253, Gm20715, GM20721, Gm21698, Gm3029, Gm3194, Gm3383, Gm42791, Gm43720, Gm4849, Gm9936, Gpr37l1, Gsta4, Ngb, Gypc, H2ac4,
H2ac6, H2bc11, H2bc14, H2bc3, H2bc4, H4c11, H4c2, H4c3, Hbs1l, Hddc2, Hepacam, Hfe, Hibadh, Hibch, Hsd17b10, Hyal3, Iars2, Idh2, Igfbp2, Immp2l, Impdh1, Itga1, Kansl1l, Kcnn2, Klb,
L2hgdh, Ldhd, Lgr6, Lrrc7, Lrtm1, Mab21l2, Macrod1, Map1lc3a, Mboat2, Me3, Mfn1, Mid1-ps1, Mims1, Mrpl9, Mtg1, Mtus1, Myo5c, Myzap, Ndn, Ndrg2, Ndufaf5, Negr1, Nim1k, Nr3c2, Ntrk3,
Nudt12, Oas1c, Obox3, Or14j4, Or14j9, Palmd, Pbld2, Pccb, Pcdha8, Pecr, Pfkm, Phyh, Plaat3, Popdc2, Potefam3b, Pptc7, Prkag2, Ptpn4, Ptprg, Rasd1, Rassf6, Rbpms2, Rgs9bp, Rmdn1, Rnf182,
Rnf222, Rnf32, Rpl28-ps2, Rpl30, Rps6kl1, Sack1c, Sdsl, Sec61a2, Sh3bp5l, Slc24a3, Slc25a16, Slc25a22, Slc25a33, Slc2a12, Slc44a3, Slc5a5, Smim18, Sox11, Sox6, Spaca7b, Spag1, Spata6l, Spring1, Stau2, Suclg1,
Sugct, Syndig1, Tafa5, Tbc1d16, Tenm4, Tesc, Tmeff1, Tmem184a, Tmprss11g, Tmprss5, Tppp, Trmt2b, Tspan15, Ttc38, Txlnb, Ubap1l, Uqcc5, Vldlr, Wbp1, Wdr6, Wdr73, Zc2hc1c, Zfp185, Zfp418, Zfp982

Down-regulated or lower (250):
2310030G06Rik, 9130401M01Rik, AC149090.1, Adam32, Adgrg5, Ankrd23, Ankrd44, Apbb1ip, Apobec1, Apobec3, Apoc2, Apoe, Arhgap15, Arrb2, Bnc1, Aspm, Bank1, Bcl2a1d, Birc3, Bub1, Bub1b, Card11, Ccl6, Ccna2, Cd101,
Cd3g, Cd74, Cd79b, Cd80, Cd86, Cdca2, Cenpe, Cenpf, Chrm3, Ciita, Ckap2l, Clca3a1, Clec4a1, Clec4a2, Clec4a3, Clec4b1, Col10a1, Cpne8, Crlf3, Csf1r, Cthrc1, Ctsc, Cx3cr1, Cybrd1, Cyp2f2,
Cysltr2, Cytip, Dapp1, Dbf4, Dclre1c, Dcstamp, Def6, Depdc1a, Diaph3, Duox2, Epsti1, Fam110c, Fam174c, Frmd4b, Fyb1, Gapt, Gdf3, Gimap4, Gimap7, Gm10182, Gm10645, Gm12191, Gm15066, Gm15481, Gm17951,
Gm20708, Gm43213, Gm5150, Gm6641, Gm8276, Gmfg, Gvin-ps6, Gvin3, Gvin4, H1f1, H2-Aa, H2-Ab1, H2-DMb2, H2-Eb1, H2-M3, H2-Oa, H2-Ob, H2ac10, H2ac12, H2ac13, H2ac15, H2ac7, H2ac8, H2ax, H2bc12,
H2bc13, H2bc18, H2bc22, H2bc8, H3c10, H3c14, H4c16, H4c18, H4c9, Haspin, Hck, Hmgb2, Hpgd, Ibsp, Icos, Icosl, Igha, Ighd, Ighg2b, Ighg2c, Ighm, Ighv1-26, Igkc, Iglv1, Ikzf1,
Il1b, Il27ra, Il2rg, Il6ra, Il9r, Inpp4b, Irag2, Irak3, Itgb7, Jchain, Kif11, Kif15, Kif20b, Kif23, Knl1, Kntc1, Lacc1, Lcp2, Lfng, Lig1, Lilra5, Limd2, Llph-ps2, Lmnb1, Lrrn4,
Lsr, Lst1, Ly75, Maf, Marcksl1, Matn2, Mcm3, Mctp2, Megf6, Mis18bp1, Mki67, Ms4a4a, Ms4a6b, Ms4a6c, Msln, Muc16, Myo1g, Naip3, Ncapg, Nek2, Nlrp3, Nts, Nuf2, Pagr1a, Pappa,
Pcdh15, Pcolce, Pdcd1, Pisd-ps1, Pkhd1l1, Pld4, Ppp1r21, Ptpn22, Ptprc, Ptpro, Pycard, Rad50, Radx, Rassf2, Rassf5, Rbbp8, Rfc5, Rgs14, Rhog, Rassf4, Zfp36, Rnf43, RP23-9C19.1, RP24-176A1.3, Rpl31-ps8,
Rspo2, Rubcnl, Samsn1, Scart1, Sla, Serpina3f, Serpina3g, Sfrp4, Sh2d4b, Siglece, Sirpb1a, Slamf9, Slc43a3, Slc9a9, Slpi, Spc25, Spn, St14, Stap1, Stat4, Steap1, Stx11, Styxl2, Susd3, Sytl2,
Tcf21, Tfrc, Tlr7, Tmem107, Tmem119, Tmem156, Tmem26, Tnfsf11, Tnn, Top2a, Traf3ip3, Trdc, Trim59, Trip13, Trp63, Trpm2, Ubd, Ugt1a6b, Ulbp1, Upk1b, Upk3b, Vsig4, Wdr3, Wnt10a, Zfp809

Gene list: Interleukin-1Β Atheroprotective Distribution Lesion GSE111535 1
Study: GSE111535
